Organism: Mus musculus
Source: KnockTF
Method: differential expression after knockdown or knockout of a transcription factor or cofactor; direction is not given

Most changed genes, in the source's order (500):
Cxcl5, Sdcbp2, Arc, Cbr2, Cxcl1, Akr1c18, Serping1, Serpina3g, Serpinb9f, Lcn2, Atf3, Ogn, Angptl7, Mrgprf, Abcc3, Plac8, Sfrp2, Ly6a, Serpina3n, Vcam1, Pcsk9, Ccl7, Grem1, Serpinf1, Serpinb1a,
Serpinb2, Whrn, Rbmx, Mest, Slc6a8, Ramp2, Spag7, H19, Gpx7, Aoc3, Gsto1, Reln, Col6a2, Tnfaip3, Dyrk3, Mme, Cotl1, Col1a1, C3, Cdkn1c, Pbp2, Hebp1, Arg2, Selp, Slc6a12,
Mknk2, Col6a1, Adss1, Prss35, Pank3, Col3a1, Pde1a, Nrn1, Ch25h, Il6st, P2ry6, Areg, Gstm2, Gadd45b, Mdm2, Ypel1, Hif1a, Tnfrsf22, Thbs1, Rgs4, Oat, Sesn3, Pdk4, Ccl2, Carhsp1,
Ahi1, Gsta1, Olfml2b, Dusp2, Rspo3, Pdlim4, Sat1, Mcpt8, Itgb6, Ntrk3, Vegfa, Smpd3, Fibcd1, Cacna1g, Ctsw, Cyp4f13, Fbn2, Adamts1, Egr4, Slc1a3, Col23a1, Bcl3, Sqstm1, Arhgap18, Pccb,
Skil, Vbp1, Angptl2, Ankrd1, Dntt, Rcn3, Irf5, Gadd45a, Cxadr, Spon2, Nradd, Ap4s1, Saa3, Lama1, Itm2a, Fosl1, Rasgrp3, Rspo2, Fbn1, Traf2, Mrps28, Oxct1, Nutf2, Nqo1, P2rx7,
Por, Chrac1, Gsta2, Nrip3, Cdc42ep3, Nudt21, Loxl2, Il17rc, Smarca1, Tgfbi, Abtb3, Notch1, Hp, Gpnmb, Pdrg1, Edn1, S100a3, Fhl2, Rbm38, Dio3, Hmgcs1, Serpinh1, Tjp2, Egr2, Nfkbiz,
Adra2a, Map1lc3b, Plscr2, Aldh1a1, Hs3st1, P4ha2, Dnajb9, Nbl1, Axin2, Pitx2, Nnmt, Ugt1a10, Micall2, Cd14, Ppp1r3c, Col1a2, Cited2, Aloxe3, Hoxb7, Olfml3, Rassf4, Lbp, Itgb7, Rgs16, Bmp4,
Pdlim1, Lingo2, Bnc1, Inhbb, Kif2c, Scd2, Bbs4, Gstt1, Esd, Ifitm2, Gadd45g, Gsta4, Pde4dip, Rnf166, Pcdhb22, Usp20, Dpp7, Mcam, Tuft1, Nt5m, Adamts5, Gsto2, Plk2, Cd53, Il13ra1,
Inhba, Dcps, Trps1, Tpd52, Slc16a4, Tnfrsf11b, Osr2, Kcnf1, Sp5, Tnnc1, Mvd, Dlx2, Aldh3a1, Stac2, Ddah2, Ssbp2, Garnl3, Yeats4, Scarf2, Foxq1, St6galnac2, Fcgrt, Gnpda1, Slco3a1, Maged2,
Fkbp5, Tpcn2, Hmox1, Slpi, Atp1b1, Mns1, Dnaja4, H2-T10, Gna14, Thbd, Hhip, Melk, Fst, Ptn, Wnt2, Zfp90, Poli, Pmaip1, Cyp3a13, Msln, Ly6e, Col5a2, Mad2l1, Rfx2, Pkp1,
Nfkb1, Gata6, Fez2, Rpl23a, Cyp7b1, Flrt3, S100a4, Thg1l, Csf1, Plekha4, Gprc5a, Gypc, Mgst1, Wdr45, Gap43, Ddah1, Junb, Wipi2, Trim28, Tgm2, Sema5a, Kcnab1, Vps53, Tgfbr2, Arhgef18,
Arl3, Pdgfrl, Srm, Sec24d, Dnase1l1, Ptprk, Sod3, Serpina3h, Tec, U2af1l4, Dusp14, Mrpl54, Id2, Casp14, Mybl2, Ptgs1, Nup98, Pdgfra, Nid2, Lss, Acaa2, Tcstv3, Hspb1, Il6, Mrps6,
Fubp1, Vegfc, H6pd, Elovl6, Gata2, Nhlrc1, Prnp, Anp32e, Idh3a, Plcg2, Dolpp1, Lims2, Unc5b, Mfap2, Pabpc4, Ccnb1, Vgf, Ckb, Plk4, Kazald1, Mgst2, Tubb2b, Chrnb1, Hspa1a, Zfp608,
Sumo3, Fkrp, Chmp1b2, Cxcl16, Zswim4, Iqgap3, Rad52, Bst2, Cdkn1a, Apoc1, Cdk10, Rnu6, Btbd3, Ebf3, Sprr1a, Gipc1, Igfbp4, Itgb5, Trib3, Nfatc1, E2f2, Abhd5, Ugp2, Klf5, Dkk3,
Pmf1, Trib2, Arhgef3, S100a1, Depdc1b, Inmt, Cd34, Igfbp2, Cd248, Scara5, Rin1, Gdnf, Acta2, Tmbim1, Arhgap8, Pde8a, Tomm34, 1700088E04Rik, Lamb3, Dctn1, Peg3, Cwf19l2, Aldh1a7, Myl6, Pole4,
Dpp8, Rbp1, Slc35e3, Hint3, Mrpl33, Stard8, Gas6, Cetn3, Trim47, Rtn4, Oas2, Fzd1, Serinc3, Gal, Idh2, Fus, Fas, Msrb2, Ubap1, Lsp1, Map3k8, Spcs3, Soat1, Ifrd1, Cdc20,
Tnfsf11, Slc38a2, Ap3m2, Bmper, Pfkfb2, Itga1, Bnc2, Snap29, Chst1, Prf1, Dcn, Abcc5, Scd1, Hes1, Phpt1, Ahrr, Rce1, Prkar1b, Slc6a9, Slc12a2, Robo1, Rbm15, Ppargc1b, Irs2, E2f1,
Adam23, Emb, Spink2, Neo1, Farp1, Acot1, Stmn1, Grb14, Rgma, Hip1r, Wfs1, Oscar, Tgfbr3, Pdlim2, Fkbp11, Sec23ip, Nme5, Osbpl2, Cetn4, Fkbp10, Blmh, Txnrd1, 4930486L24Rik, Uchl1, Tmem176a,
Antxr1, Soat2, Card10, Capn6, Afg3l1, Mnd1, Fchsd2, Ubtd2, Rhou, Sf3b3, Amdhd2, F2r, Ier5l, Pkn3, Tjp1, Tor2a, Hes6, Zfhx2, Rhoj, Isg20, Pdgfc, Polk, Tagln, Fhit, Gpc1,
Wwp2, Ltbp2, Rassf2, Htra1, Bccip, Zfpm1, Tom1, Net1, Alas1, Cdkn2c, Cfap96, Cd59a, Lgi2, Tspan7, Sult4a1, Klhdc1, Lrig1, Slc39a11, Lsm4, Ptgs2, Atox1, Mbtps1, Bdnf, Schip1, Epha2

Perturbed factor: Nelfb (DataSet_11_086)
